# AF-73-HJ84_0.01uM

Organism: Homo sapiens
Source: Harmonizome dataset NIBR DRUG-seq U2OS MoA Box Gene Expression Profiles
Set type: drug perturbation
Association: gene-drug perturbation associations by differential expression of gene following drug perturbation
Measurement: gene expression by RNA-seq

Dose=0.01uM, (1S,2S,5R)-3-N-[(7-chloronaphthalen-1-yl)methyl]-2-N-(pyridin-3-ylmethyl)-3-azabicyclo[3.1.0]hexane-2,3-dicarboxamide, Kallikrein-related Peptidase 7 (KLK7) Inhibitor targeting KLK7 (Novartis, 25144336)

Increased expression (14):
LGALS3BP, VAPA, FKBP1A, VIM, THOC6, UQCRQ, PGP, SCARA3, MYL6, NDUFS4, PSMB5, CDC20, KIAA1210, LSM7

Decreased expression (68):
CDIPT, HMGCL, GNB5, SCAMP2, CMBL, ZNF395, ENSA, EIF4EBP2, HOXC9, B4GALT3, BDH1, NCBP2AS2, SIN3A, DNAAF5, UBN1, WWP2, SLC35B1, NIN, HSPA8, KIF18B, CBFA2T2, TACC1, RING1, GALNT2, SMAD6,
NFKBIL1, CARD19, PPFIA1, TAC4, PCBP1, HNRNPA2B1, FBXL18, PHF13, TIMM22, RBM19, NAE1, RAVER1, AP3D1, GTPBP3, ZNF668, ATP6V1B2, GPR107, DENND4B, CDKN1C, SRSF4, ICMT, LARP6, CIZ1, FRY, ISG20L2,
DHRS4L2, COBL, IFI27L1, TSR1, JAM3, WBP1L, BCL9L, RAB35, NDUFA10, DDR1, RAB40C, HINT3, RBM4, TLN2, BBC3, YEATS2, COL6A1, NDUFAF8

Link: https://pubchem.ncbi.nlm.nih.gov/compound/25144336
